Organism: Mus musculus
Source: Enrichr library SysMyo Muscle Gene Sets
Set type: genes differentially expressed in disease samples or models against controls
Resource: http://sys-myo.rhcloud.com/

Up-regulated or higher (176):
Csgalnact2, Fitm1, Deaf1, Slc25a20, Ces1d, Cxcl10, Rorc, Lad1, Lama2, Ptprg, Aqp1, Glul, Mtr, Srsf10, Trim29, Zfp719, A430046D13Rik, Slc5a11, Map1lc3a, Rida, Ap1g2, Dbh, Myo1g, Tango2, Tmem179,
Tle5, Phf20, Raph1, Cish, Cnksr3, Rab30, Tmx4, Herpud1, Asb15, Ccdc141, Dhrs7c, Acadvl, Dhdds, Rdh14, Edc3, Glrx5, Cpeb3, Pten, AY761184, 4930579G18Rik, Cdc45, Tra2a, B330016D10Rik, Fnip2, Hpdl,
Cbfa2t3, Selenot, Rbp4, Tmem82, Ift81, Mettl25, Neat1, Anxa6, Fnip1, Ppie, Gpt, Prkg1, Tmem164, Fam217b, Timp3, Ackr3, 4930481A15Rik, Maob, Tox, Kcnv2, Snhg8, Capn3, Gcnt1, 5031425E22Rik, Top1,
Coq7, Sesn1, 4930419G24Rik, Ccl24, Hhatl, Pnrc1, Tbc1d16, Rttn, Lrfn3, Dhrs4, Cd163, Hlf, Trib3, Ripply3, Osgin1, Clec18a, Adamts7, Itga7, Atp5f1e, Lama5, Dhrs11, Uts2r, Gm14964, Myrf, Esrrb,
Txn1, Orai1, Pdap1, Bzw2, Gsta3, Lsm6, 4833420G17Rik, Srp72, Cacna2d1, Ptms, Ier3, Abracl, Rpl41, Flcn, Ifrd1, Aldh1a1, Ca14, Ddit3, Pafah1b1, Atp6v0b, P2ry1, Cd28, Tomm7, Gt(ROSA)26Sor, Spata31d1d,
Cwc22, Drap1, Pde7a, Ddit4, Fpr-rs4, Nrl, Ccdc71l, Slc35g3, Malat1, Msgn1, Maco1, Nsmce2, Sash1, Yipf7, 1600020E01Rik, Myh6, Armh4, D2hgdh, Lmo1, Sorbs1, Ubc, Pla2g12b, Npm3-ps1, Pbrm1, Lamtor5,
Edn3, Plin4, Shld1, 2500002B13Rik, Slc36a2, Ccl11, Serpini1, Macrod1, Ctsc, Frat2, Mast2, Tsnax, Aldh1l2, Srms, Asb14, 1810013D15Rik, Pdcd10, Ndufc2, Enpp2, Cib2, Gm13262, Arl4d, Hdac4, Qsox2, Sprr2d,
Kat14

Gene list: MGS1223 Murine age9to12wk heart oral dose fatty acid tridocosahexaenoin v control GSE30495
Study: GSE30495
